PLEKHA8
Homo sapiens, Harmonizome dataset CM4AI KOLF21J CRISPRi Gene Perturbation Atlas

pleckstrin homology domain containing, family A (phosphoinositide binding specific) member 8.  (NCBI Entrez Gene Database, 84725)

Set type: gene perturbation
Association: gene-gene perturbation associations by differential expression of gene A following perturbation of gene B
Measurement: gene expression by RNA-seq

Increased expression (221):
SOX1, NXPH3, AKR1C4, CD163, MILR1, ZNF467, NCF1, KRT20, SLC25A47, GJB2, NXPH4, PTX4, IGFL2, NR1H4, SLC6A1, NPAP1, CDH5, USP26, OR1I1, MS4A4E, GPR52, KNG1, UCP1, FOXR1, CX3CR1,
NPIPA5, OXT, TRPC5OS, OR4D9, SPACA3, ITIH3, ZNF804A, NR4A3, ACVRL1, CRX, BIRC3, PAX7, ESX1, GRIA2, SSTR5, ASPA, SHCBP1L, GPR26, SERF1A, GFI1, NPY, SMIM39, DNAAF6, CCDC9B, KRT80,
SRGN, PDF, TREX2, SRPK3, OR52E5, SPATA22, SEPTIN12, H3-7, GREP1, SPATA31G1, SPMAP1, SPATA31H1, WASH8P, CSP2, REELD1, NOTCH2NLB, LOC124904411, CD8B2, LTF, ROPN1, PCDHA3, COXFA4L3, ATP13A5, DNMT3L, SYCP2,
P2RY2, HNF4A, PIGR, TMPRSS11F, PCDHA8, AMBN, HPR, ASIC3, GPR85, FMR1NB, ATP2B3, SCRT2, ZIC4, OR2AT4, MEOX2, ANXA13, RNF17, DDX53, C22orf42, IL19, RGCC, LRRK2, ZC3H10, KCNK7, DUSP26,
BMX, STAB1, C8orf89, OR2T12, COL6A5, KLK5, CHRFAM7A, SIRPG, SAMD7, ZMYND12, KCNN4, RGS11, EVPLL, IFNL4, COX6A2, NPBWR1, NPHS2, HKDC1, SLC6A17, PRM1, CAMK2A, KLHL41, FOXE3, RTBDN, CYP1A1,
CYSLTR1, CPSF4L, CXCR4, DPRX, TBX1, CHIT1, ISX, MAP3K19, KRTAP8-1, BCL2L15, SLC25A31, TCN1, CSNK1A1L, SERPINB8, MUCL1, CLEC2A, KCNA1, WFDC11, CCNA1, DHRS9, MEPE, SMCO1, BTBD16, IFNE, SLC38A8,
NT5DC4, CARNS1, FUT6, AGAP2, CLCA1, FGR, B4GALNT1, DLX2, TMEM31, CD80, PRAP1, TUBAL3, RTN4RL1, NUTM2A, TMPRSS13, RBM24, BCL9, PADI4, DNER, CFAP68, RPS9, NALF2, BANF1, NGEF, DOC2B,
ZNF814, HSDL2, ACTG1, DSCAM, CLEC19A, FAM209A, TRPC7, ATP13A4, HMG20B, CDS1, DRG2, FAM217A, SHISA8, EPC1, BZW2, HOMER1, CD81, RHBDF2, CCDC27, BPGM, SLC30A7, OSBP, TMC5, NDUFA10, KCNMA1,
CD302, HORMAD2, FAM161B, SURF1, C1orf159, RPL13A, ESRP1, CUTC, MAIP1, RP9, ZNF433, FREM3, RECQL, ADGRL2, DYNC2H1, DESI1, RTL8A, POLR2M, B4GALT5, IPO8, ALKAL2

Decreased expression (103):
EMCN, SLC28A2, GBP6, CALCA, DNAH10, EOLA1, XCL1, LMO1, RSPH6A, TAS1R1, ANKRD16, BNC1, SPDEF, DCST1, ASCL2, ADAM20, PLEKHA8, HPSE, GH2, RNF227, UBQLNL, SERPINB2, E2F2, GPD2, CAB39,
YIPF7, GJC2, DND1, AKAP6, EIF4E1B, ALKAL1, P2RX3, PROKR1, GIP, ERVV-2, CBX4, S1PR5, VSIG1, C19orf33, INPP4A, FKBP14, H2BC21, ACTR6, UTP4, PER1, SHISA2, PDHA1, STPG4, AUTS2, DYNLT5,
CYP2B6, ZC3H11A, METTL17, LRRC66, AMZ2, ADAM9, H1-10, NHLH2, IFI16, TSTD2, COL4A4, TLK2, HSD17B1, PIGP, DBR1, PPARD, CBX5, TRHDE, ELAC1, FUCA1, SMCO4, SLC49A3, PCGF5, ARL5A, DIAPH2,
PSPC1, MCCC2, BCL2L10, PRODH, TMEM81, ZNF251, ACAN, NRBP1, FAM163A, KIAA1217, IFIT1, BBS2, ITGA2B, OSBPL11, ATIC, AKAP13, CHLSN, SLC35F5, MPV17, FADS2, ARHGAP23, MACROD2, DCBLD2, CDK11A, CDC25A,
IQUB, AURKC, MEA1
